urapidil-3078
Homo sapiens, Harmonizome dataset CMAP Signatures of Differentially Expressed Genes for Small Molecules

Set type: small molecule perturbation
Association: gene-small molecule associations by differential expression of gene following small molecule perturbation
Measurement: gene expression by microarray

Increased expression (97):
- ABCG1 (ATP binding cassette subfamily G member 1)
- ABTB2 (ankyrin repeat and BTB domain containing 2)
- ACTA2 (actin alpha 2, smooth muscle)
- ACVR1B (activin A receptor type 1B)
- ADAM22 (ADAM metallopeptidase domain 22)
- ADISSP (adipose secreted signaling protein)
- AHSP (alpha hemoglobin stabilizing protein)
- ARAP1 (ArfGAP with RhoGAP domain, ankyrin repeat and PH domain 1)
- ARHGEF4 (Rho guanine nucleotide exchange factor 4)
- ASTN2 (astrotactin 2)
- CCR9 (C-C motif chemokine receptor 9)
- CD1E (CD1e molecule)
- CD247 (CD247 molecule)
- CDC42EP2 (CDC42 effector protein 2)
- CDHR1 (cadherin related family member 1)
- CDKN2A (cyclin dependent kinase inhibitor 2A)
- CEACAM21 (CEA cell adhesion molecule 21)
- CELSR3 (cadherin EGF LAG seven-pass G-type receptor 3)
- CHRNA4 (cholinergic receptor nicotinic alpha 4 subunit)
- CNGB3 (cyclic nucleotide gated channel subunit beta 3)
- CNNM4 (cyclin and CBS domain divalent metal cation transport mediator 4)
- COL1A1 (collagen type I alpha 1 chain)
- COL4A3 (collagen type IV alpha 3 chain)
- COLEC10 (collectin subfamily member 10)
- COPE (coat protein complex I subunit epsilon)
- CTSZ (cathepsin Z)
- DCT (dopachrome tautomerase)
- DICER1 (dicer 1, ribonuclease III)
- DNAJB2 (DnaJ heat shock protein family (Hsp40) member B2)
- DOK3 (docking protein 3)
- DSCAM (DS cell adhesion molecule)
- EEA1 (early endosome antigen 1)
- EHD1 (EH domain containing 1)
- ELAVL3 (ELAV like RNA binding protein 3)
- EPS8L3 (EPS8 signaling adaptor L3)
- F2RL1 (F2R like trypsin receptor 1)
- FBXO40 (F-box protein 40)
- FCGR3B (Fc gamma receptor IIIb)
- FEZ2 (fasciculation and elongation protein zeta 2)
- FGD1 (FYVE, RhoGEF and PH domain containing 1)
- FGF4 (fibroblast growth factor 4)
- FOSL2 (FOS like 2, AP-1 transcription factor subunit)
- FST (follistatin)
- GIT1 (GIT ArfGAP 1)
- GNAO1 (G protein subunit alpha o1)
- GNAT2 (G protein subunit alpha transducin 2)
- GPATCH4 (G-patch domain containing 4 (gene/pseudogene))
- GPM6B (glycoprotein M6B)
- GPR15 (G protein-coupled receptor 15)
- GSTA3 (glutathione S-transferase alpha 3)
- HKDC1 (hexokinase domain containing 1)
- ICOSLG (inducible T cell costimulator ligand)
- IDS (iduronate 2-sulfatase)
- ITGB1BP2 (integrin subunit beta 1 binding protein 2)
- KCNJ2 (potassium inwardly rectifying channel subfamily J member 2)
- KLHL3 (kelch like family member 3)
- LAMB4 (laminin subunit beta 4)
- LSM4 (LSM4 homolog, U6 small nuclear RNA and mRNA degradation associated)
- LTBP1 (latent transforming growth factor beta binding protein 1)
- MARCKS (myristoylated alanine rich protein kinase C substrate)
- MLXIPL (MLX interacting protein like)
- MMP14 (matrix metallopeptidase 14)
- MOBP (myelin associated oligodendrocyte basic protein)
- MTCL1 (microtubule crosslinking factor 1)
- NEBL (nebulette)
- OSBPL10 (oxysterol binding protein like 10)
- PCLO (piccolo presynaptic cytomatrix protein)
- PEX10 (peroxisomal biogenesis factor 10)
- PLSCR3 (phospholipid scramblase 3)
- PPP2R2B (protein phosphatase 2 regulatory subunit Bbeta)
- RASAL2 (RAS protein activator like 2)
- RTEL1 (regulator of telomere elongation helicase 1)
- S100A1 (S100 calcium binding protein A1)
- SEC14L4 (SEC14 like lipid binding 4)
- SERHL2 (serine hydrolase like 2)
- SIGLEC7 (sialic acid binding Ig like lectin 7)
- SIX3 (SIX homeobox 3)
- SLC24A1 (solute carrier family 24 member 1)
- SLN (sarcolipin)
- SMPD2 (sphingomyelin phosphodiesterase 2)
- SNAPC2 (small nuclear RNA activating complex polypeptide 2)
- SNX24 (sorting nexin 24)
- SPINK5 (serine peptidase inhibitor Kazal type 5)
- SRD5A2 (steroid 5 alpha-reductase 2)
- SRP72 (signal recognition particle 72)
- STARD5 (StAR related lipid transfer domain containing 5)
- THBS1 (thrombospondin 1)
- TNFRSF8 (TNF receptor superfamily member 8)
- TRBC1 (T cell receptor beta constant 1)
- TRIM31 (tripartite motif containing 31)
- USH1C (USH1 protein network component harmonin)
- USP29 (ubiquitin specific peptidase 29)
- VGF (VGF nerve growth factor inducible)
- ZER1 (zyg-11 related cell cycle regulator)
- ZMIZ2 (zinc finger MIZ-type containing 2)
- ZNF185 (zinc finger protein 185 with LIM domain)
- ZNF609 (zinc finger protein 609)

Decreased expression (97):
H2BC15, SLC15A3, APOL6, TGFBRAP1, MED15, MKRN3, STAG3L4, MRM1, SCGB2A2, MXD3, ATF1, FAM193B, POP1, DPY19L2P2, IRX5, MRPL28, BCCIP, RNF25, MMACHC, FPGS, BAHCC1, C1QTNF3, IDI2-AS1, MOGS, CLEC2D,
SEC24B, H1-5, PAFAH1B2, GPR132, CD151, TPM3, CHRNB1, PPM1E, DIXDC1, HYAL3, SPINT1, USP18, FCGR1A, MTMR6, SLC8B1, GPATCH3, METTL8, TFAP4, MAGEH1, RIPK1, C11orf68, ANO10, NDE1, AOAH, ALPK1,
WDR45B, RFTN1, EVL, KIF20A, GNG7, MYL5, KANSL1L, NAG18, NPDC1, SEMA3G, TRAF6, KPTN, FHOD1, RPS6KB2, CD1D, PGAP6, CORO7, STBD1, PRAF2, RPL13P5, TIMM50, H2BC10, RPS6KA4, CRYBG3, BTF3P12,
ZNF85, RPAP1, SHPK, KIF18A, SLC16A4, ASPN, DTX4, A2M, DNMT3B, SIDT1, ADAMTS1, H3C8, DOLPP1, PCYT2, SLC25A10, C11orf21, ELP6, HCAR3, CBR1, PMCH, MICOS10P1, ITPKC
